Panobinostat_NCI-H661
Homo sapiens, Harmonizome dataset Tahoe Therapeutics Tahoe 100M Perturbation Atlas

Panobinostat perturbation in NCI-H661 cell line (Tahoe Therapeutics)

Set type: drug perturbation
Association: gene-drug perturbation associations by differential expression of gene following drug perturbation
Measurement: gene expression by RNA-seq

Increased expression (100):
ROBO1 ZSWIM6 DPYD EGLN3 HYCC1 ERBB4 ACTN4 ISG15 TP63 CALN1 ZFPM2 SRPK2 FBXW7 OSBPL8 NFKBIA PAWR SIPA1L3 RALY LUZP1 RALGAPA1 PHACTR4 PGPEP1L ZNF207 PARP16 ADGRV1
JARID2 EXOC6B ITPR2 RABGAP1L SSH2 TRAPPC9 POLA1 PPP1R13B RAD51B GMDS FLNB TBC1D12 VPS13B RAPH1 RHOA AMBRA1 SCFD2 TMSB10 FOXO3 KIDINS220 ARHGAP9 FOXO1 TCN2 RAB10 GSE1
DST STK24 CHST11 PTP4A2 PRIM2 ATXN2 PHLPP1 TAOK3 KDM5B B2M NCOR2 PCLO SPATS2 PCDH9 RCOR1 FGF12 HIP1 RPL31 BZW2 CS NTM GCNT2 SFPQ TEAD1 HERC1
MICAL3 SEC14L1 CCNYL1 APOE DCAF7 HDGF MAP4K4 AAMDC CORO1C PPHLN1 RALA FRMD5 BBS9 CCN2 WDR43 AFF1 HNRNPDL USP49 CDC14A FTL NALF1 INTS6 COMMD1 TESK2 CCDC88A

Decreased expression (100):
- HSP90B1 (heat shock protein 90 beta family member 1)
- HSP90AB1 (heat shock protein 90 alpha family class B member 1)
- HSPA5 (heat shock protein family A (Hsp70) member 5)
- PEG10 (paternally expressed 10)
- VIM (vimentin)
- PABPC1 (poly(A) binding protein cytoplasmic 1)
- H1-0 (H1.0 linker histone)
- ARL6IP1 (ARL6 interacting reticulophagy regulator 1)
- HSPD1 (heat shock protein family D (Hsp60) member 1)
- CDH10 (cadherin 10)
- ZEB2 (zinc finger E-box binding homeobox 2)
- ZNF292 (zinc finger protein 292)
- GPC3 (glypican 3)
- CDH6 (cadherin 6)
- ACTG1 (actin gamma 1)
- HSP90AA1 (heat shock protein 90 alpha family class A member 1)
- COL11A1 (collagen type XI alpha 1 chain)
- YBX1 (Y-box binding protein 1)
- HNRNPA2B1 (heterogeneous nuclear ribonucleoprotein A2/B1)
- RPLP1 (ribosomal protein lateral stalk subunit P1)
- ZFR (zinc finger RNA binding protein)
- CALR (calreticulin)
- THBS1 (thrombospondin 1)
- RBM39 (RNA binding motif protein 39)
- TMSB4X (thymosin beta 4 X-linked)
- GARS1 (glycyl-tRNA synthetase 1)
- SEMA3D (semaphorin 3D)
- TRPS1 (transcriptional repressor GATA binding 1)
- HDAC9 (histone deacetylase 9)
- SPTSSA (serine palmitoyltransferase small subunit A)
- PDGFC (platelet derived growth factor C)
- RYBP (RING1 and YY1 binding protein)
- RPS6 (ribosomal protein S6)
- CLTC (clathrin heavy chain)
- SRP54 (signal recognition particle 54)
- EEF2 (eukaryotic translation elongation factor 2)
- GOLGA4 (golgin A4)
- CALM1 (calmodulin 1)
- PRRC2C (proline rich coiled-coil 2C)
- COL5A2 (collagen type V alpha 2 chain)
- FBL (fibrillarin rRNA 2'-O-methyltransferase)
- CALM2 (calmodulin 2)
- TAF1D (TATA-box binding protein associated factor, RNA polymerase I subunit D)
- KDM3A (lysine demethylase 3A)
- TMED9 (transmembrane p24 trafficking protein 9)
- UBE2D3 (ubiquitin conjugating enzyme E2 D3)
- SLC5A3 (solute carrier family 5 member 3)
- NOP58 (NOP58 ribonucleoprotein)
- NPM1 (nucleophosmin 1)
- OGA (O-GlcNAcase)
- NIPBL (NIPBL cohesin loading factor)
- RPLP0 (ribosomal protein lateral stalk subunit P0)
- SHROOM3 (shroom family member 3)
- RAD21 (RAD21 cohesin complex component)
- MEIS2 (Meis homeobox 2)
- COTL1 (coactosin like F-actin binding protein 1)
- TFRC (transferrin receptor)
- TPR (translocated promoter region, nuclear basket protein)
- ITGB1 (integrin subunit beta 1)
- PSMA7 (proteasome 20S subunit alpha 7)
- HMGB2 (high mobility group box 2)
- HMGB1 (high mobility group box 1)
- RPS16 (ribosomal protein S16)
- ANXA5 (annexin A5)
- PRKDC (protein kinase, DNA-activated, catalytic subunit)
- SERBP1 (SERPINE1 mRNA binding protein 1)
- MACF1 (microtubule actin crosslinking factor 1)
- RBMS3 (RNA binding motif single stranded interacting protein 3)
- YES1 (YES proto-oncogene 1, Src family tyrosine kinase)
- CENPF (centromere protein F)
- CCT8 (chaperonin containing TCP1 subunit 8)
- SF3B2 (splicing factor 3b subunit 2)
- LRRN3 (leucine rich repeat neuronal 3)
- HNRNPL (heterogeneous nuclear ribonucleoprotein L)
- STRN3 (striatin 3)
- ZC3H15 (zinc finger CCCH-type containing 15)
- EIF4A1 (eukaryotic translation initiation factor 4A1)
- SORBS2 (sorbin and SH3 domain containing 2)
- MYL12B (myosin light chain 12B)
- DNAJC5 (DnaJ heat shock protein family (Hsp40) member C5)
- GAPDH (glyceraldehyde-3-phosphate dehydrogenase)
- HMGA1 (high mobility group AT-hook 1)
- YWHAB (tyrosine 3-monooxygenase/tryptophan 5-monooxygenase activation protein beta)
- RSL1D1 (ribosomal L1 domain containing 1)
- JMJD1C (jumonji domain containing 1C)
- CSMD3 (CUB and Sushi multiple domains 3)
- RAB2A (RAB2A, member RAS oncogene family)
- SUPT5H (SPT5 homolog, DSIF elongation factor subunit)
- PA2G4 (proliferation-associated 2G4)
- KTN1 (kinectin 1)
- GULP1 (GULP PTB domain containing engulfment adaptor 1)
- PDIA3 (protein disulfide isomerase family A member 3)
- DMD (dystrophin)
- FGFR1OP2 (FGFR1 oncogene partner 2)
- CDC73 (cell division cycle 73)
- SKIC3 (SKI3 subunit of superkiller complex)
- ANXA2 (annexin A2)
- DDX27 (DEAD-box helicase 27)
- RFX7 (regulatory factor X7)
- VAPA (VAMP associated protein A)
